Organism: Homo sapiens
Source: CM4AI KOLF21J CRISPRi Gene Perturbation Atlas, Harmonizome

Up-regulated genes (260):
HEPHL1 MYO16 LOX CRX CLIC5 PHKB SMARCAD1 PGC IFIT2 SIGLEC1 HES2 TSPAN8 ANKRD55 ABHD12B SNAI3 PROX2 PHOSPHO2-KLHL23 ASTL SMIM38 PCDHGB1 VSIG10L PPP1R2B PCDHGA2 TMEM255A C6orf118
LCNL1 PCDHGA9 MUC13 S100A14 DRC5 PCDHA7 C15orf62 PRR23A ATOH8 GPR179 VMO1 OBSL1 ALDOB INIP DGCR6 SEL1L2 GC SPEGNB DNAJC12 PLCXD3 SPTBN2 HTR3C TEX35 CERKL TMPRSS11F
TBX1 PTGDR2 BLOC1S3 SSX3 PSMB1 RHEB SPATA31G1 TMEM186 GATA2 CEACAM5 BTBD2 HHEX H4C4 PECAM1 CALR3 EFL1 PTK6 POTEE RAB32 COG8 FAM9B PRSS33 GDF6 TFPI LRRC52
UTS2B ANGPTL5 CCL5 SPINK1 FNDC8 GLUD2 C2orf78 TCEA3 PRC1 NUDT9 BFSP2 GMFG FOXK1 MAGIX FMOD AQP8 ROM1 LIPN NUTM2D ASCL2 PLA1A ACSM5 SDSL FOXC2 BANF2
OR2B6 ICAM4 POTEA DRAXIN TEKTL1 CELA1 CTAGE9 ZNF691 AQP1 CD6 NID1 MCF2 SOWAHA TSHZ1 EGR2 ACTL10 CKM FCN3 CH25H MISP HLA-E TEX38 TSSK6 STAP1 TLR6
CMTM6 AKR1C8 SFXN2 SEZ6L TSSK4 MOBP TRIM60 SLC38A8 STARD8 LHX6 TMIGD2 IZUMO1 EHHADH SMAD5 TGM3 PDE6C IRGM TMEM82 SEPTIN8 KIF4B ZNF705A MUC1 SPATA19 SLCO1C1 LRRC70
TAS2R3 CHI3L1 FAIM2 IL23R CACNG2 TMED4 MPEG1 ATP6V1C2 PDCD1LG2 RXFP2 CELA3B FAM221B ARSH ATP13A4 TMEM139 FBXO39 LYZL6 CXCL13 EIF3CL FMR1NB HAVCR1 KCNK4 DOCK11 ARHGDIB MYBPC3
ACKR3 CDCA2 NDP SLAMF6 OTC HMGCS2 PLIN1 NRGN CAMKMT SBSN KLF17 RPE65 ST18 NPAP1 TNFRSF9 GPR18 CHRNA2 LAMB3 ALAS2 FGD2 SPDYC LRRC24 HPX STK38L EXOC1L
EFCAB8 SPRR2F TDRD9 MUCL1 TRUB1 MBOAT4 DEFA5 H2BC1 MUC15 KCNK7 PARP2 DUSP13B AGBL1 ZFP57 TRIM55 ERFL CYSRT1 UNC13C SLC26A4 CLINT1 ZEB2 IMPG2 PKP1 ULBP1 CYP1A1
BTNL2 VTCN1 ALX3 C19orf67 PRELP OR14A2 RFFL CDK11B NSG2 MYZAP OR2A1 BIN2 C1RL SLC6A17 FAM209A KRT72 TTC22 ZC3H11D TBC1D28 PLIN4 CCR8 MB IL21 EBF3 WDR86
COX4I2 SLC6A20 GLRA3 ALB ZNF43 VPREB3 PCDHB6 NOG ORM2 ITGBL1

Silenced gene: METTL8
